# Minodronic acid_RKO

Organism: Homo sapiens
Source: Harmonizome dataset Tahoe Therapeutics Tahoe 100M Perturbation Atlas
Set type: drug perturbation
Association: gene-drug perturbation associations by differential expression of gene following drug perturbation
Measurement: gene expression by RNA-seq

Minodronic acid perturbation in RKO cell line (Tahoe Therapeutics)

Increased expression (100):
GAPDH, HSP90B1, HSPA5, EEF2, RPS3, MYH9, RPL3, RPS12, RPS6, RPL37A, RPL35, RPL7A, RPS8, ACTG1, PPP1R15A, EEF1G, LOC112694756, RPS17, UPP1, RPS29, RPS15A, RPLP2, EEF1A1, SRRM2, RPL8,
RPL13A, RPL7, RPS4X, RPL4, P4HB, SPTAN1, RPS13, CALR, PTMA, TMSB10, RPS5, RPL19, RPS27, PKM, NDRG1, MCL1, HSP90AB1, RPL36, FLNA, RPS10, RPL26, HYOU1, EGR1, APLP2, SFTPA2,
SGMS2, RACK1, FTL, RPS11, RPS27A, ENO1, RPL23, FRMD6, RPL28, SQSTM1, DYNC1H1, CPNE1, EIF1, HNRNPH1, SET, ZSWIM6, RPL5, TPM3, EEF1D, NONO, H1-4, RPS23, NME2, RPSA, GOLGB1,
RPS19, RPL31, RPL37, RPS15, AARS1, RPL11, MAP1LC3B, TLN1, RPLP1, IER2, RPL12, HNRNPA1, MYL6, MRPL13, TNIP1, RPL9, ANGPTL4, TMED9, SPTBN1, BRD2, RPS18, PSMD2, PRELID3B, PDIA4, UBR4

Decreased expression (100):
DLC1, ZNF438, IFI16, NAV3, SMURF2, RBPJ, SEMA3A, ANTXR2, ITGB1, STAT1, ERBIN, PTK2, MT2A, ANKRD17, RBM25, IMMP2L, LPP, CALD1, MTAP, TCF12, PRRC2B, EIF2AK2, PBX3, KRR1, IARS1,
ASAP1, LAMB3, ARHGAP22, RPL35A, ZEB1, RAB7A, SRPK2, KPNB1, FRMD4A, NF1, BNC2, SUPT3H, DDAH1, TRIO, MKLN1, HMGA1, UBE2K, TTR, RAB3IP, ZFAND3, JMJD1C, NUDCD1, ARHGEF28, TBL1XR1, HSPD1,
RIGI, PDS5A, PCNX4, ZC3H12B, FUBP3, STC1, ADAMTS6, MAPKAP1, HSP90AA1, TM4SF1, ALCAM, TM9SF3, MMAB, WAC, KHDRBS1, ESF1, ACSL4, PRRC2C, TXNRD1, IQCJ-SCHIP1, STK4, PTBP2, DIAPH3, TPM4, WDR43,
MNAT1, SNX14, PSMD14, SMARCC1, C2CD2, FAF1, TAF1D, ERC1, GNAS, BIRC6, MAP4K5, PABPC1, PRPF40A, CACNA2D1, SSR3, UAP1, SCMH1, CHD7, NIPBL, TFPI, PUM2, BZW1, MTHFD1L, PARD3, ZBTB20
